# Repaglinide

Organism: Homo sapiens
Source: Enrichr library Proteomics Drug Atlas 2023
Set type: proteins whose abundance changes after treatment with a compound
Resource: https://www.nature.com/articles/s41587-022-01539-0

Up-regulated or higher (145):
SFXN4, SLC16A3, STEAP1, ARL6IP6, RAP1GAP, SCMH1, GMCL1, PPP1R2B, CENPK, COX16, LYST, ZNF274, DUOX1, CYB5B, MANEAL, ZMYND19, ANKRD46, CLIP4, AKNA, HAUS7, TSPAN4, ATL1, BCOR, PBX3, MID2,
NMU, PPP1R14C, RAB30, DUSP5, INVS, GINS4, ZNF675, ACY1, TREX1, CCNYL1, UPP1, TRAIP, RASSF3, MYBPC2, TMEM39A, ZEB1, PTMS, PIP5K1A, USP27X, GXYLT1, G2E3, MROH6, SNRPC, RAB6D, KMT2D,
FGB, ZNF22, CHCHD4, PTPRU, MT1E, SLC25A23, PRDM16, EAF2, SCAI, RNF115, BMP8A, MYO18B, NEMP2, CLNS1A, CADPS2, BAG4, PRELID1, PTBP1, AZIN1, COMMD2, RWDD1, ELF4, C2CD2L, MT1F, PDE4A,
DYNLL2, TPST2, TRIM39, ZNF205, ZDHHC6, FBLIM1, FAM241A, SIKE1, TMEM160, POLR3K, HERPUD1, HMGB3, GLMP, COPS4, LYRM7, PCBD2, PET100, HCFC2, ZKSCAN4, CENPP, COX4I1, DESI1, COL1A1, GJC1, COQ2,
MAP4K4, SUPT7L, GREB1, ZNF362, IRGQ, OSBPL1A, TOR1AIP2, POLR2D, PCBD1, HRAS, RWDD2B, ATXN7L3B, ALDH1L2, MT2A, PRX, RPS21, SET, GPSM2, EPG5, IFITM3, TOX2, BBS10, SLC39A3, DENND5A, TNNC2,
HBB, HIPK2, IGFN1, ACTBL2, COL17A1, PRRX2, CCDC102A, GPT2, HOXA10, RPL36A, ZMAT3, NOP10, CASP2, FRMPD3, NANP, PDSS1, SLC16A6, CRADD, DUS2, ZNF3

Down-regulated or lower (146):
ABCB11, ABHD17C, ABHD3, ABITRAM, ACIN1, ACYP2, AGFG2, ANKRD36, AP1S2, ARHGEF40, ATOX1, ATP13A2, ATP1B3, AZGP1, BPTF, BTBD3, C2CD4C, CALU, CAPZB, CDK18, CEBPZOS, CGNL1, CHN1, CLDN3, CNEP1R1,
COA3, CPPED1, CPTP, CR2, CSGALNACT2, CYTH3, DAP, DMAC2L, DNAJC30, DOCK4, DOLPP1, EEF1AKMT2, EPB41L1, EPHA4, FABP6, FAM120C, FAM171B, FAM219A, FAM241B, FAT3, FBXL4, FBXO17, FDFT1, FN1, FTH1,
FTL, GOLGA4, GRHL1, HMOX1, HPCAL4, ICAM5, IRF9, IRX4, ISL2, KDELR1, KDELR2, KIAA0513, KLHDC8B, LIPA, LIPH, LRFN4, LRIG2, LYRM1, MAGEA6, MAP2, MAP3K11, MISP3, MKRN3, MPDU1, MPZL2,
MSANTD4, MTHFD2L, MYH15, MYLK, MYOM3, NECTIN2, NME4, NOTCH3, PANK1, PCLO, PDK3, PHLDA2, PIP, PKHD1L1, PLCB4, PLEKHA7, PLIN2, PPM1L, PREX1, PRR3, PXDN, PYGM, RASSF2, RNF220, RPGR,
RPL26, RTN3, SCNN1A, SHROOM3, SLC26A6, SLC29A2, SLC38A2, SLC66A2, SLC6A8, SNIP1, SON, SPPL2B, SPSB3, SRSF6, ST6GALNAC4, TACSTD2, TCOF1, TEAD3, TIGD2, TMC6, TMCC3, TMEM135, TMEM208, TMEM59, TRIM62,
TSPAN33, TSPYL2, TXNDC15, UBAP1, UQCR10, VWA5B2, WDR20, WIPI1, YIPF1, ZBTB12, ZCCHC24, ZDHHC8, ZFAT, ZG16B, ZNF319, ZNF567, ZNF691, ZNF740, ZNF827, ZNF92, ZRANB2
